Organism: Homo sapiens
Source: Harmonizome dataset Carcinogenome Chemical Perturbation Carcinogenicity Signatures
Set type: small molecule perturbation
Association: gene-small molecule perturbation associations by differential expression of gene following small molecule perturbation
Measurement: gene expression by L1000 assay

Increased expression (32):
- GSTZ1 (glutathione S-transferase zeta 1)
- PPARG (peroxisome proliferator activated receptor gamma)
- MLLT11 (MLLT11 transcription factor 7 cofactor)
- CHMP6 (charged multivesicular body protein 6)
- MSRA (methionine sulfoxide reductase A)
- ANO1 (anoctamin 1)
- RPL39L (ribosomal protein L39 like)
- PPP1R13B (protein phosphatase 1 regulatory subunit 13B)
- NOTCH1 (notch receptor 1)
- INPP4B (inositol polyphosphate-4-phosphatase type II B)
- SNAP25 (synaptosome associated protein 25)
- EVL (Enah/Vasp-like)
- STIMATE (STIM activating enhancer)
- FCHO1 (FCH and mu domain containing endocytic adaptor 1)
- CXCL2 (C-X-C motif chemokine ligand 2)
- LOC122526780 (uncharacterized LOC122526780)
- RFNG (RFNG O-fucosylpeptide 3-beta-N-acetylglucosaminyltransferase)
- KIF5C (kinesin family member 5C)
- MAP3K4 (mitogen-activated protein kinase kinase kinase 4)
- IKBKE (inhibitor of nuclear factor kappa B kinase subunit epsilon)
- TPD52L2 (TPD52 like 2)
- GDPD5 (glycerophosphodiester phosphodiesterase domain containing 5)
- CORO1A (coronin 1A)
- JADE2 (jade family PHD finger 2)
- PLSCR3 (phospholipid scramblase 3)
- DIPK1A (divergent protein kinase domain 1A)
- RANGRF (RAN guanine nucleotide release factor)
- GPATCH8 (G-patch domain containing 8)
- HEBP1 (heme binding protein 1)
- ZNF589 (zinc finger protein 589)
- CDK19 (cyclin dependent kinase 19)
- ABHD3 (abhydrolase domain containing 3, phospholipase)

Decreased expression (29):
CCNB2, GTPBP8, CDKN1B, YTHDF1, SLC35F2, TLR4, ST6GALNAC2, GNAS, IARS2, GOLT1B, PCNA, TES, FBXL12, EPRS1, SLC7A5, PKIG, FIS1, NGRN, CSK, EGF, NSDHL, RBM15B, MNS1, HMG20B, CCNH,
TLCD3A, PSME1, PPOX, OXA1L

Gene list: CRCGN009_HEPG2_24H:K03
p-cresidine 9.7 um perturbation at 24 h in HEPG2 (Carcinogenome)
